CA-56-GE89_0.1uM
Homo sapiens, Harmonizome dataset NIBR DRUG-seq U2OS MoA Box Gene Expression Profiles

Dose=0.1uM, 7-Deaza-2'-C-ethynyladenosine (Novartis, 44633776)

Link: https://pubchem.ncbi.nlm.nih.gov/compound/44633776
Set type: drug perturbation
Association: gene-drug perturbation associations by differential expression of gene following drug perturbation
Measurement: gene expression by RNA-seq

Increased expression (24):
BLVRB MVP LGALS1 HSPB1 COX8A FBXW5 PHPT1 EIF5AL1 RPS15 NDUFA11 RPL37A OLFML3 PAFAH1B3 ELOB NDUFS7 S100A9 PDIA4 NDUFA13 SNRPB RPL28 SSNA1 DTYMK NDUFA3 TUBG1

Decreased expression (13):
LOC102724023, CCT5, TRIM11, SPG21, PPP2R2C, LSM1, CRELD2, HIF1AN, AMFR, OSBPL9, HNRNPAB, EIF1, M6PR
